Set: AE-32-UP21_10uM
Species: Homo sapiens
Database: Harmonizome dataset NIBR DRUG-seq U2OS MoA Box Gene Expression Profiles
Description: Dose=10uM, Cinaciguat, Soluble Guanylyl Cyclase (sGC) Activators;Soluble guanylate cyclase activator targeting GUCY1A2, GUCY1A1, GUCY1B1 (Novartis, 9808022)
Link: https://pubchem.ncbi.nlm.nih.gov/compound/9808022
Set type: drug perturbation
Association: gene-drug perturbation associations by differential expression of gene following drug perturbation
Measurement: gene expression by RNA-seq

Increased expression (45):
- MT2A (metallothionein 2A)
- TGM2 (transglutaminase 2)
- MYL2 (myosin light chain 2)
- HMGA1 (high mobility group AT-hook 1)
- KRT18 (keratin 18)
- KISS1 (KiSS-1 metastasis suppressor)
- TIMP1 (TIMP metallopeptidase inhibitor 1)
- RNF145 (ring finger protein 145)
- RPL35 (ribosomal protein L35)
- VGF (VGF nerve growth factor inducible)
- MFSD2B (MFSD2 lysolipid transporter B, sphingolipid)
- ITGB5 (integrin subunit beta 5)
- HDAC5 (histone deacetylase 5)
- PPIB (peptidylprolyl isomerase B)
- DNMBP (dynamin binding protein)
- SEC61A1 (SEC61 translocon subunit alpha 1)
- PLXNB2 (plexin B2)
- PHC2 (polyhomeotic homolog 2)
- ETV4 (ETS variant transcription factor 4)
- SYTL3 (synaptotagmin like 3)
- CISD1 (CDGSH iron sulfur domain 1)
- FOSL1 (FOS like 1, AP-1 transcription factor subunit)
- UBALD2 (UBA like domain containing 2)
- FXYD5 (FXYD domain containing ion transport regulator 5)
- LTBP3 (latent transforming growth factor beta binding protein 3)
- ARPC1B (actin related protein 2/3 complex subunit 1B)
- HRNR (hornerin)
- LMNA (lamin A/C)
- NSMF (NMDA receptor synaptonuclear signaling and neuronal migration factor)
- SPNS1 (SPNS lysolipid transporter 1, lysophospholipid)
- UPP1 (uridine phosphorylase 1)
- VCX2 (variable charge X-linked 2)
- RACK1 (receptor for activated C kinase 1)
- RGL2 (ral guanine nucleotide dissociation stimulator like 2)
- SCG5 (secretogranin V)
- ATP6V0B (ATPase H+ transporting V0 subunit b)
- ABHD14A-ACY1 (ABHD14A-ACY1 readthrough)
- ABTB1 (ankyrin repeat and BTB domain containing 1)
- SLC27A1 (solute carrier family 27 member 1)
- INSL4 (insulin like 4)
- ITGA3 (integrin subunit alpha 3)
- COL13A1 (collagen type XIII alpha 1 chain)
- CAV1 (caveolin 1)
- C19orf33 (chromosome 19 open reading frame 33)
- CDK2AP2 (cyclin dependent kinase 2 associated protein 2)

Decreased expression (26):
FDFT1 ACTG1 SCD ERG28 TPM1 PDLIM1 S100A10 TMSB4X FADS2 DHCR7 NPPB AP1M2 SNAPC1 MSMO1 HMGCS1 LGMN SH3D19 RHOB CLPTM1L SDC2 MUSK EDN2 TGFB2 GADD45B SQLE
DBI
